Organism: Homo sapiens
Source: Enrichr library L1000 Kinase and GPCR Perturbations
Set type: genes differentially expressed after knockdown, knockout, mutation or overexpression of the named gene
Resource: https://clue.io/

Up-regulated or higher (300):
USP49 TRIM3 CIAO3 SHCBP1L ZNF710 TAF7L HESX1 ZPR1P1 VPS53 CRHR2 SMG7-AS1 MLLT10 CNTN5 PAFAH2 SPTBN5 LYZL6 PDC PCDH11Y DNALI1 CABP2 PODNL1 PSG3 CYP4A11 ALDOA HRH4
LOC100505870 MAPK4 RBMY2FP WDR46 ARHGEF15 PRDM9 CENPC CEP152 TEF ELL FOXD3 EFNA4 SLC31A2 ABHD18 UTY OPN1SW ZNF41 TAS2R7 THBS3 SPICE1 POTEKP LAP3 YWHAH-AS1 LUC7L AP4E1
SOCS7 PIWIL1 RIOK3 CYSLTR1 GUCA1A RPS6KA6 SPATA31F2P EIF3M ZNF318 SCAI CRYBA1 FGD2 SYCE1L TCF20 BPNT1 CTNS ATP8B3 SLC5A12 DNAJC17 TMEM8B ZNF355P OR7E156P HEXA-AS1 PGAP6 LOC257152
GUCY2D FSCN2 ZNF224 TXK SUPT7L CFAP68 RAB7A TTC22 PCDH11X VHL FAM204A DOCK9 GLRA1 TBC1D31 SPP1 TEKT2 BPY2 SOS1 ZZEF1 GNGT1 GCM2 HERC6 AHNAK FAAP100 WNT6
C19orf73 OR3A1 GMEB2 ZNF277 FBXO4 POU4F3 MSRA AGBL3 DELEC1 KRTAP1-3 DMC1 NUDT7 GHRHR TIMM50 MLNR JPH3 TMEM183A HTR1A THRB NPM1 ZFP69B SLC13A1 CHST5 CDH8 LIPA
SYNGR4 TPT1P8 PRKCG NOP14-AS1 CTBP2 ACAA1 DTX3 MTM1 SLC27A3 DSTYK PDAP1 TRMT44 CHRM4 DDIT4 PPA1 FLJ11292 LINC00837 NDOR1 CRACDL DIAPH2 H3-4 ADAM15 C22orf46P LOC100131298 FAM224A
BCL2L13 CUL9 GPR137 POLR1HASP PFKFB2 TAS2R3 TET3 DISC1 IFNA7 MAPKAPK5 MAP2K7 SHB NKRF SOCS2 ZNF780B NDUFAB1 RECQL HCG9 QKI CDKL5 GCM1 RAD21L1 CFP ZFP36 COQ8B
OR2B6 RFXANK AVPR2 LOC100505960 PTTG2 MMP24 CARD9 HCG4B LARP1 KCNJ2 ZNF205-AS1 CRX GIT2 LOC1720 HNRNPA3P1 SOX1 GML BCO1 SLC35A2 THY1 IL18BP OR2F2 MAU2 ALX3 GLYAT
SLC4A10 ERMAP HLA-DRB6 MAPKAPK5-AS1 ALOX15 AMELX DPY19L1P1 KCNA4 HES2 RUNX1 IPO8 HCRTR1 FBXO24 PLCXD1 B3GALT5 ATG10 RESF1 TRPC5 COLQ CFAP43 ABHD6 TNFRSF11A ATXN3 ST8SIA2 PPP4R3B
ZNF81 TACR1 CHRNB4 ZNF682 MFAP3 MAG PGS1 AVPR1A ZNF440 SETDB1 TLL1 FBXW11 NMBR FSD1 CFD CEP250 HOXA2 SLC26A10P RXFP3 PCDHA9 FOXB1 PGP CLCA3P RAB11FIP3 XRCC3
LRIT1 SMPD2 NEUROG2 LIPE CISD1 IRF9 KAZN DDR1-DT DHX32 EMX1 SYCP1 SUGP1 MED12 SLC22A13 PTH GNRH1 CHAT RARS2 PTGER1 MYO3A IGF1R CDON SEC14L3 ADAM3A OLFML1
TRD PHF3 GALR2 FAM153A LINC01587 DRD3 IDH2 MBTD1 CDHR1 GLRA3 ACKR5 CATR1 RFPL1 PGPEP1 ZNF280D ASMTL-AS1 CEP162 PPM1D FBXL15 ANKRD7 SLC25A31 TIGD6 RAD17 CDH9 IFNA14

Down-regulated or lower (300):
RPLP1, SCAMP1, PTP4A2, FGF17, EFNA2, SENP5, NDC80, WNT8B, POLD1, PCID2, SLC5A7, CENPA, AARSD1, SLC25A36, ACADS, CDC25C, MTERF3, PFKFB1, NLGN3, CCNB1, TIA1, HOMER1, BFSP2, TMEM109, H4C13,
NXF1, RAD51D, NCBP2, RIF1, TMEM50A, BCL7B, MAGEL2, COG4, TRIM25, ERH, ROBO4, FOSL1, CDK6, RPS27, PMS2P3, CNTNAP1, MRPL19, ACTR1B, KRTAP5-8, MINAR1, PWP1, NOP56, TCL6, REPIN1, RBMS3,
ICMT, CACNG5, CYP4F2, RBKS, CHPF, XBP1, MAP3K9, LSM2, TRIAP1, RPL27, HDGFL3, COPS4, ATF2, RRP1B, KRT38, ADCK2, TNFRSF13B, HNRNPDL, CRYGB, TIMM13, MTHFD1, LRRC40, GNAI2, TLK1, WDR59,
PTTG3P, NPDC1, GSTT4, PIN1, POMT2, CEND1, SLC35A3, CLIP2, FGF18, TRAK2, PGAM2, MYH1, KIF1C, TYMS, ILK, ARHGEF1, ITGA2B, RUNX2, UPK3A, RNF2, SYMPK, PPP6R1, KPNA4, MYH14, ADGRE5,
EDA2R, CEBPE, PEX12, MKRN2, POLG, DNTTIP2, ZNF586, UTP20, BIN3, PNMA3, SLC5A5, PRUNE1, CHD1, SP4, TADA2A, MON2, OR1A1, TMEM132A, ADORA1, LUC7L2, PLA2G3, FKBP14, POP5, S100A13, DTX2,
ARMCX4, FBXL5, UBASH3A, HOMER2, SLC35F2, GFPT2, KDELR2, FHIP2B, CYP3A43, NF1, ARFGAP1, SEMA6B, APPBP2, NDUFAF5, MLXIPL, DNASE1L3, PSMD11, TGFB1I1, SLC9D1, BIRC5, SIPA1, WDR83OS, TMEM160, DRP2, GEMIN2,
LYN, MC1R, LOC100130331, SFMBT1, NCOR1, ZFP37, AMFR, ADAM5, FERMT1, DNM1, RAX, MAP4K5, DGCR11, CACNA2D1, FAM66D, SPG21, GOLIM4, CMTM6, SGCD, B3GNT4, GPX2, EMC8, TWF2, H2AX, IFNG,
KRT35, MATN3, KIR2DS2, EXD2, CD300C, TTC33, SCN5A, JAK2, TICAM1, RAD51C, MADCAM1, RFC4, VRK1, TRGV5, KCNA2, WNT16, TIMCC, KCNK15, AP1G1, NRF1, ELAVL3, RNF121, EXOC6B, LBR, CD7,
MTA2, ADRB1, C2CD5, GMPPA, KLHL21, CHEK2, MLLT11, PCNA, TMEM260, FGF23, SHANK2, OR10C1, ADAP1, ERCC2, PPP2CA, TLX1, TIAM1, GET1, IL22, SORBS3, SLC35F6, KLHL29, ITSN2, CHRNA10, MAML1,
BATF3, RPS15A, VCX2, SMIM8, AGK, CBX5, KRT84, NRAS, WDR62, DUSP3, PIH1D1, PSMD2, CHRNB2, CADM4, LMTK1, ACACA, UBE2D1, PLPPR2, RPL21, DNMT1, KIR2DL2, PYHIN1, SEPTIN8, CCL7, LLGL1,
GRIP2, RIT2, CBL, MAX, ERAP1, NNT, ITGB5, DICER1, AP1S2, RPS10, NPAS3, PPP2R5E, AOC4P, RAB27A, PSMC4, GPR50, KLHL23, MYLK, NRG1, KIF25, CLPB, RNPS1, SPX, PARL, VASH2,
RPL39L, CCNF, CLASP2, SLITRK3, ARPIN, AUNIP, MAN1A2, AKAP6, MPP3, AOAH, MAN2B1, TNNC1, CCT2, ANP32E, ANKRD26, GPR17, ZNF571, TMPO, TBR1, CCKAR, GRIK4, SEMA6D, TNFSF18, PAXBP1, IFT22

Set: ELTD1 knockdown 96h MCF7
